Organism: Homo sapiens
Source: Harmonizome dataset Tahoe Therapeutics Tahoe 100M Perturbation Atlas
Set type: drug perturbation
Association: gene-drug perturbation associations by differential expression of gene following drug perturbation
Measurement: gene expression by RNA-seq

Increased expression (100):
- AKAP12 (A-kinase anchoring protein 12)
- HSP90AB1 (heat shock protein 90 alpha family class B member 1)
- TFPI2 (tissue factor pathway inhibitor 2)
- HSP90AA1 (heat shock protein 90 alpha family class A member 1)
- VIM (vimentin)
- YBX3 (Y-box binding protein 3)
- TXNRD1 (thioredoxin reductase 1)
- PTMA (prothymosin alpha)
- TM4SF1 (transmembrane 4 L six family member 1)
- KTN1 (kinectin 1)
- RPS3 (ribosomal protein S3)
- PABPC1 (poly(A) binding protein cytoplasmic 1)
- NPM1 (nucleophosmin 1)
- TMSB10 (thymosin beta 10)
- RPS8 (ribosomal protein S8)
- ELL2 (elongation factor for RNA polymerase II 2)
- STC1 (stanniocalcin 1)
- DNAJA1 (DnaJ heat shock protein family (Hsp40) member A1)
- ACTG1 (actin gamma 1)
- ITGA2 (integrin subunit alpha 2)
- NIPBL (NIPBL cohesin loading factor)
- NAP1L1 (nucleosome assembly protein 1 like 1)
- MT2A (metallothionein 2A)
- RPS12 (ribosomal protein S12)
- REL (REL proto-oncogene, NF-kB subunit)
- FTL (ferritin light chain)
- EIF3A (eukaryotic translation initiation factor 3 subunit A)
- RPL4 (ribosomal protein L4)
- GAPDH (glyceraldehyde-3-phosphate dehydrogenase)
- RPL37A (ribosomal protein L37a)
- HSPD1 (heat shock protein family D (Hsp60) member 1)
- TPI1 (triosephosphate isomerase 1)
- ENO1 (enolase 1)
- CAVIN1 (caveolae associated protein 1)
- MYL12B (myosin light chain 12B)
- NFE2L2 (NFE2 like bZIP transcription factor 2)
- ATP1B3 (ATPase Na+/K+ transporting subunit beta 3)
- EIF4A1 (eukaryotic translation initiation factor 4A1)
- EIF5B (eukaryotic translation initiation factor 5B)
- RPLP1 (ribosomal protein lateral stalk subunit P1)
- HSPH1 (heat shock protein family H (Hsp110) member 1)
- CTTN (cortactin)
- RPL8 (ribosomal protein L8)
- TPT1 (tumor protein, translationally-controlled 1)
- RPL12 (ribosomal protein L12)
- PSMA7 (proteasome 20S subunit alpha 7)
- RPS19 (ribosomal protein S19)
- LOC102724023 (glutamine amidotransferase class 1 domain containing 3B)
- HOMER1 (homer scaffold protein 1)
- RPS29 (ribosomal protein S29)
- TPM3 (tropomyosin 3)
- RPL23 (ribosomal protein L23)
- EIF1 (eukaryotic translation initiation factor 1)
- UBB (ubiquitin B)
- SNAP25 (synaptosome associated protein 25)
- RPS10 (ribosomal protein S10)
- PRDX1 (peroxiredoxin 1)
- RPL19 (ribosomal protein L19)
- NR4A3 (nuclear receptor subfamily 4 group A member 3)
- YWHAB (tyrosine 3-monooxygenase/tryptophan 5-monooxygenase activation protein beta)
- HSPA8 (heat shock protein family A (Hsp70) member 8)
- RACK1 (receptor for activated C kinase 1)
- GSTP1 (glutathione S-transferase pi 1)
- RPS6 (ribosomal protein S6)
- PRRC2C (proline rich coiled-coil 2C)
- RPLP2 (ribosomal protein lateral stalk subunit P2)
- RPL26 (ribosomal protein L26)
- SET (SET nuclear proto-oncogene)
- RPL5 (ribosomal protein L5)
- RNF145 (ring finger protein 145)
- RPL31 (ribosomal protein L31)
- RPS27A (ribosomal protein S27a)
- S100A11 (S100 calcium binding protein A11)
- HNRNPH1 (heterogeneous nuclear ribonucleoprotein H1)
- BIRC2 (baculoviral IAP repeat containing 2)
- RPS27 (ribosomal protein S27)
- PTGES3 (prostaglandin E synthase 3)
- RPS17 (ribosomal protein S17)
- RPL6 (ribosomal protein L6)
- RPS2 (ribosomal protein S2)
- TAX1BP1 (Tax1 binding protein 1)
- EIF2AK1 (eukaryotic translation initiation factor 2 alpha kinase 1)
- SSB (small RNA binding exonuclease protection factor La)
- VCP (valosin containing protein)
- BZW1 (basic leucine zipper and W2 domains 1)
- UBE2D3 (ubiquitin conjugating enzyme E2 D3)
- RPLP0 (ribosomal protein lateral stalk subunit P0)
- RPL37 (ribosomal protein L37)
- ATP5F1E (ATP synthase F1 subunit epsilon)
- ATP11A (ATPase phospholipid transporting 11A)
- RAB7A (RAB7A, member RAS oncogene family)
- EREG (epiregulin)
- YWHAE (tyrosine 3-monooxygenase/tryptophan 5-monooxygenase activation protein epsilon)
- PA2G4 (proliferation-associated 2G4)
- MYO10 (myosin X)
- RPS4X (ribosomal protein S4 X-linked)
- PDE4B (phosphodiesterase 4B)
- KPNA4 (karyopherin subunit alpha 4)
- RPL11 (ribosomal protein L11)
- CALM2 (calmodulin 2)

Decreased expression (100):
- RAD51B (RAD51 paralog B)
- IMMP2L (inner mitochondrial membrane peptidase subunit 2)
- ITPR2 (inositol 1,4,5-trisphosphate receptor type 2)
- THSD4 (thrombospondin type 1 domain containing 4)
- MCL1 (MCL1 apoptosis regulator, BCL2 family member)
- HNRNPA2B1 (heterogeneous nuclear ribonucleoprotein A2/B1)
- EGR1 (early growth response 1)
- ERO1A (endoplasmic reticulum oxidoreductase 1 alpha)
- KCNMA1 (potassium calcium-activated channel subfamily M alpha 1)
- ATXN1 (ataxin 1)
- SHANK2 (SH3 and multiple ankyrin repeat domains 2)
- EXOC4 (exocyst complex component 4)
- HMGA2 (high mobility group AT-hook 2)
- IGF1R (insulin like growth factor 1 receptor)
- TANC2 (tetratricopeptide repeat, ankyrin repeat and coiled-coil containing 2)
- AGAP1 (ArfGAP with GTPase domain, ankyrin repeat and PH domain 1)
- USP34 (ubiquitin specific peptidase 34)
- MTHFD1L (methylenetetrahydrofolate dehydrogenase (NADP+ dependent) 1 like)
- EGFR (epidermal growth factor receptor)
- SCD (stearoyl-CoA desaturase)
- AFF3 (ALF transcription elongation factor 3)
- ZBTB20 (zinc finger and BTB domain containing 20)
- PYGL (glycogen phosphorylase L)
- PHLDA1 (pleckstrin homology like domain family A member 1)
- TAS2R14 (taste 2 receptor member 14)
- RYR3 (ryanodine receptor 3)
- AEBP2 (AE binding protein 2)
- NCOA7 (nuclear receptor coactivator 7)
- BIRC6 (baculoviral IAP repeat containing 6)
- OSMR (oncostatin M receptor)
- ZCCHC7 (zinc finger CCHC-type containing 7)
- VCL (vinculin)
- RERE (arginine-glutamic acid dipeptide repeats)
- KDM4B (lysine demethylase 4B)
- PRELID2 (PRELI domain containing 2)
- ASAP1 (ArfGAP with SH3 domain, ankyrin repeat and PH domain 1)
- PRKCE (protein kinase C epsilon)
- GPATCH2L (G-patch domain containing 2 like)
- PTK2 (protein tyrosine kinase 2)
- NABP1 (nucleic acid binding protein 1)
- PHF21A (PHD finger protein 21A)
- RNF213 (ring finger protein 213)
- TAPBP (TAP binding protein)
- POTEF (POTE ankyrin domain family member F)
- ZNF207 (zinc finger protein 207)
- DENND1A (DENN domain containing 1A)
- TRIO (trio Rho guanine nucleotide exchange factor)
- RSF1 (remodeling and spacing factor 1)
- TMEM165 (transmembrane protein 165)
- ZFAND3 (zinc finger AN1-type containing 3)
- PTPRN2 (protein tyrosine phosphatase receptor type N2)
- NLGN1 (neuroligin 1)
- PDE10A (phosphodiesterase 10A)
- NBAS (NBAS subunit of NRZ tethering complex)
- FMN1 (formin 1)
- SND1 (staphylococcal nuclease and tudor domain containing 1)
- TRIP12 (thyroid hormone receptor interactor 12)
- TRMT11 (tRNA methyltransferase 11)
- EML4 (EMAP like 4)
- TBC1D22A (TBC1 domain family member 22A)
- PRH1 (proline rich protein HaeIII subfamily 1)
- SP3 (Sp3 transcription factor)
- ERC1 (ELKS/RAB6-interacting/CAST family member 1)
- PNPT1 (polyribonucleotide nucleotidyltransferase 1)
- ZNF609 (zinc finger protein 609)
- SBF2 (SET binding factor 2)
- TBC1D5 (TBC1 domain family member 5)
- SMAD3 (SMAD family member 3)
- HSP90B1 (heat shock protein 90 beta family member 1)
- SHC1 (SHC adaptor protein 1)
- KIAA1328 (KIAA1328)
- GBE1 (1,4-alpha-glucan branching enzyme 1)
- RICTOR (RPTOR independent companion of MTOR complex 2)
- SAMD4A (sterile alpha motif domain containing 4A)
- SMYD3 (SET and MYND domain containing 3)
- SENP6 (SUMO specific peptidase 6)
- PTPN12 (protein tyrosine phosphatase non-receptor type 12)
- TPM4 (tropomyosin 4)
- ZNF407 (zinc finger protein 407)
- METTL15 (methyltransferase 15, mitochondrial 12S rRNA N4-cytidine)
- MKLN1 (muskelin 1)
- N4BP2L2 (NEDD4 binding protein 2 like 2)
- SUPT3H (SPT3 homolog, SAGA and STAGA complex component)
- RBM39 (RNA binding motif protein 39)
- HSPA5 (heat shock protein family A (Hsp70) member 5)
- GNB1 (G protein subunit beta 1)
- NTSR1 (neurotensin receptor 1)
- PPP1R10 (protein phosphatase 1 regulatory subunit 10)
- MED13L (mediator complex subunit 13L)
- ATP2A2 (ATPase sarcoplasmic/endoplasmic reticulum Ca2+ transporting 2)
- MACF1 (microtubule actin crosslinking factor 1)
- EEF1A1 (eukaryotic translation elongation factor 1 alpha 1)
- DIAPH2 (diaphanous related formin 2)
- BABAM2 (BRISC and BRCA1 A complex member 2)
- GATAD2B (GATA zinc finger domain containing 2B)
- BPNT2 (3'(2'), 5'-bisphosphate nucleotidase 2)
- CUX1 (cut like homeobox 1)
- PPP4R3B (protein phosphatase 4 regulatory subunit 3B)
- PHLDB2 (pleckstrin homology like domain family B member 2)
- DENND5B (DENN domain containing 5B)

Gene set: Belzutifan_NCI-H23
Belzutifan perturbation in NCI-H23 cell line (Tahoe Therapeutics)
